ATP6V1B2
Homo sapiens, CM4AI KOLF21J CRISPRi Gene Perturbation Atlas, Harmonizome

Up-regulated genes (278):
CCDC87, SH2D4B, SMPD3, ZNF575, CD226, FETUB, ETNPPL, LCN10, GABRA1, ARVCF, MAGEB17, CPHXL, C3orf80, TMEFF1, TERB1, TMPRSS7, NAP1L5, PLD6, AFF2, LOC107986837, HSPA1L, SELP, TMEM151A, HTRA3, S100A11,
TCAP, ACKR5, CORT, TMEM61, PIK3C2G, TEX101, CLEC19A, HSD17B1, GBX1, JAKMIP1, KCNK7, VCX3B, KCP, CHIT1, PCDHGA11, ERP27, CLIC1, TSNAXIP1, LRRN4, DNAH8, RTN3, TPP1, TNFRSF11B, MAP7, FUZ,
C1orf87, CCSER2, ZMYND12, PCDHA4, TSPAN6, LAIR1, MESP1, DLX4, RIBC1, TDRD1, PLK5, FAM229A, DDX47, LMNTD2, NPIPA7, FAM90A1, PTPN23, CNNM1, APOA1, DNAI1, CES3, CDH6, SERTAD4, LEFTY1, REEP1,
GDPGP1, EBF3, HTR3E, DCST1, CSNK2A3, TSGA13, SLC39A5, ZXDC, BAALC, CLIC5, GPX6, MYT1L, ZFP57, CHPF2, GUK1, TPPP3, CER1, RORC, APOE, TM2D1, NOTCH2, CYP51A1, SKP1, DCST2, ABCA9,
PHYHIPL, RGPD4, BMP1, CST11, PRDM12, MAB21L2, FDFT1, TGM2, GDPD3, SLC16A13, SLC25A1, PCF11, DYNC2I1, ACSL1, IGSF23, GAS2, SPAG4, ERG28, BTLA, LRRC72, F3, TBC1D9, TPH1, NIBAN3, PCDHB16,
RHOBTB1, NUTM2A, OR52N2, MYH3, BGN, GPR78, CDCA4, SPDYC, RSPH10B, TRIM17, SPINK13, NR1H4, NWD2, ACRBP, SOX21, PLSCR5, ZNF831, CXCL2, CCDC83, WSCD2, C5orf58, DNAJC25, MICALL2, LRRIQ3, CCK,
GATA2, TRPM1, TSLP, FAM240A, CEBPE, SOX18, C16orf54, LRRC55, EEF1D, EIF3CL, PAK2, DDIT4, GATA6, TMEM221, PLEK2, ZAR1L, JAM3, HORMAD2, DSPP, ASCL5, ADRA1B, OPRL1, ACP4, C7orf57, TERF2,
EMILIN3, EXTL1, JKAMP, PKP3, KCNAB3, MYH2, ZNF256, CELF3, CTXN2, SULT2B1, CCDC190, ZNF467, ZNF257, ADGRB3, UBE2C, SOWAHB, SLC22A16, TSLIG1, FZD9, MUC5B, RAPSN, INSL6, RENBP, YAE1, BTNL8,
FOLR1, NAPSA, TTR, PMM2, CNOT10, PGBDF, HSPB9, SDE2, SLC6A3, CD14, TM4SF20, ARL9, KLB, HCST, USP17L7, TGFB3, CCDC61, POU3F2, PON1, GBA3, FGFBP3, MGAM, SAMD15, GSTM2, RAG1,
SPOCD1, ITIH4, C11orf16, HMGCR, FYB2, MUC22, GIPC3, UBE2B, PROM2, MZT1, TLE2, LAMC1, TOP2A, MAGIX, ADAM11, CCNI2, RPS15, GATA4, ACSL4, PXDC1, PPM1E, TDRD6, GJA5, RPL3L, GCNA,
CLEC4G, IRX5, COL22A1, TRIR, PCDHA11, DCPH1, PPARD, SPEF2, PDK4, CDH26, LDB2, HPX, APOL1, ACKR2, CYP4A11, HRH3, PRKAR1A, LINC02798, CC2D2B, KCNN2, CYP2C9, NFKBIZ, GALNT12, DNAJB6, LRRC3,
STAB1, LIF, CCDC112
